I-BET-151
Homo sapiens, Enrichr library LINCS L1000 Chem Pert Consensus Sigs

Set type: genes differentially expressed after treatment with a drug or compound
Resource: https://maayanlab.cloud/sigcom-lincs/#/Download

Up-regulated or higher (236):
AACS, ABAT, ABCA5, ABCC10, ACYP2, ADI1, ADM, AHCYL2, AKIRIN1, AKR7A2, AKR7A3, ALDH2, ALDOA, ALG13, AMPH, ANKRD10, ANKRD11, ATF5, ATP2A3, ATP5IF1, BNIP3L, BRD2, CA2, CADM1, CALCA,
CCDC85B, CCDC92, CCNF, CD93, CEMIP2, CHD4, CHGB, CIRBP, CKS2, COL4A5, COL4A6, COX7A1, CPEB1, CPNE3, CRTAP, CSRNP2, CTNNAL1, CTSK, CUX1, CYBA, CYTH2, DAAM1, DAG1, DAPK1, DDX3X,
DDX3Y, DHTKD1, DMAC2L, DMXL2, DNAJC6, DNM1L, DPP8, DSP, DST, DUSP14, DYNC1H1, EGR1, EGR3, EIF1AY, EIF4G3, ENAH, ENTPD4, FABP4, FAM50A, FBXO21, FGA, FOCAD, FOSB, GADD45B, GALC,
GLB1, GLG1, GOLGA8H, GPRC5A, GPX1, GPX2, GSTM3, GSTZ1, GTF3C1, HERC1, HHEX, HSD17B4, ID1, IFI27, IFI6, IFT25, IMPDH2, INSM1, ITGA6, ITPRID2, JAK1, KDM1A, KDM3A, KDM6A, KDM7A,
KIF2C, KLF10, KPNA2, LAGE3, LAMP5, LANCL2, LASP1, LBP, LCN2, LOXL2, LRPAP1, LTF, LYZ, MAN2A1, MARCKSL1, METRN, MMP1, MOAP1, MXD4, MYCBP2, MYCL, MYO6, NADK, NEO1, NEU1,
NFAT5, NLK, NPY1R, OAT, ODC1, OGA, OLA1, ORM1, PABPC4, PAPSS1, PBX3, PCCB, PCDH17, PCDH9, PCYOX1, PDCD6IP, PDE8A, PDPK1, PHACTR2, PI4KA, PIK3R3, PIN1, PIP5K1B, PKN2, PLAGL1,
PLK2, PNKP, POLR2L, PPP1CC, PPP3CB, PRAF2, PRKAR2B, PSIP1, PSME4, PTCH1, R3HDM1, RABEP2, RBBP7, RBM25, RBM3, RCN2, RCOR1, RGS13, RGS4, RLF, RPS4Y1, RSRP1, RUFY3, S100A8, SAT1,
SCAND1, SCUBE2, SELENOP, SERPINA3, SERPINB1, SFPQ, SHTN1, SIK1, SIRT1, SLC12A2, SLC25A4, SLC25A5, SLC25A6, SMC1A, SNRNP25, SOSTDC1, SPAG7, SREBF1, SSR4, STAT1, STUB1, STX12, STXBP1, SURF1, TAX1BP3,
TENT5A, TERF2IP, TFF1, TFF3, THBD, THBS1, THOC2, TIMELESS, TKTL1, TLE4, TM7SF2, TMEM47, TMEM50A, TRMT5, TSPAN13, TSPAN3, TST, TUBB2A, TUBB3, TUBB4B, TUBB6, TUFT1, TXNIP, UBA1, UBE2A,
UBR4, UGCG, UQCRQ, USP9X, VCL, VCP, WASHC4, WDR47, ZCCHC14, ZKSCAN1, ZZEF1

Down-regulated or lower (245):
ABLIM1, ACAA2, ACTG2, ADGRG1, AHNAK, AKAP12, ALDH1A3, ANGPTL4, ANK2, ANXA1, APOD, APOL3, AQP3, ARHGDIB, ATF1, AZGP1, BATF3, BCAM, BCAT1, BHLHE41, BST2, C1R, CAPN15, CAPN2, CASP4,
CBS, CCDC86, CCL20, CCND2, CD200, CD3D, CDA, CDC42EP1, CDC42EP3, CEACAM5, CEACAM6, CEBPB, CFD, CHORDC1, CHP1, CLN3, CNN1, CNN3, COL1A1, COL4A2, COLEC12, CRABP2, CRYBG1, CRYZ, CXCL14,
CXCL5, CYB561, CYP1B1, DDB2, DDX39A, DEFB1, DHRS3, DPP4, EBP, ECH1, EEF1AKMT3, EFHD1, ELOVL6, EMP1, EMP3, ENPEP, EXOSC8, FABP6, FABP7, FAH, FBL, FHL2, FKBP11, FOXO4, FRMD4A,
FSD1, FXYD5, GABRE, GALNT14, GBP1, GBP2, GDF15, GNG11, GNPDA1, GPR171, GTF2IRD1, HMGCS1, HMGCS2, HMOX1, HOMER3, HOPX, HOXB2, HOXB7, HSPB1, HTATIP2, ICAM3, IFI16, IFI44, IFITM2, IFNG,
IFRD2, IFT57, IGF1, IGF2BP3, IGFBP3, IGFBP4, IL17RB, IL2RB, INHBA, IRS2, ISL1, ITK, JADE2, JMJD6, KCNN4, KDELR3, KIF14, KRT18, LGALS1, LGALS3BP, LIPA, LOX, LPAR1, LPAR6, LY6E,
MAFB, MAGOHB, MAL, MAPK13, MAZ, MEOX1, MFAP2, MLLT11, MLPH, MMP14, MRPL13, MSLN, MTMR2, MUC16, MXI1, MYH11, NAV2, NDUFAF4, NECTIN3, NES, NME7, NMI, NOP10, NR2F1, NR2F6,
NUCB2, NUP62, NUPR1, PALM, PARP2, PCGF1, PCOLCE, PDE4A, PDE4B, PDLIM2, PEA15, PGF, PHGDH, PLA1A, PLAAT3, PLAAT4, PLAC8, PLIN2, PLOD3, PLPP2, POLE2, POSTN, PRELID3B, PRELP, PRKCA,
PRSS23, PRSS8, PSMB8, PTER, PTGER2, PYCR1, RAB13, RAD51AP1, RAP1GAP, RASGRP1, RBM47, RBMS1, REXO2, RFC4, RNF167, S100A11, S100A4, SCD5, SDC4, SERPINB2, SFXN3, SGCE, SLC12A8, SLC1A3, SLC38A1,
SLC39A8, SLC7A1, SLC7A11, SMAGP, SMCO4, SORBS2, SORBS3, SORL1, SPATS2L, SPINK1, SPINK5, SPRY2, SRD5A1, ST3GAL5, STEAP1, TAF9, TAGLN2, TARP, TCEAL9, TFF2, TFPI2, TGFB1I1, TIMM9, TLE2, TM4SF1,
TMEM176B, TMEM97, TNFRSF11B, TPSAB1, TPSB2, TRIB3, TRIP6, TSC22D3, TSPAN4, TSPO, TYRO3, UBE2L6, UQCRH, VPS28, WT1, XBP1, ZDHHC6, ZNF232, ZNF91, ZNHIT6
